# 9hr chlorpheniramine

Organism: Rattus norvegicus
Source: Enrichr library TG GATES 2020
Set type: genes differentially expressed in rat or human cells and tissues after a compound
Resource: https://toxico.nibiohn.go.jp/english/

Genes (82):
Hao2 Fbxl17l1 Slc25a23 Rcan2 Stk11 Cops2 RBM12B1 Tcea3 Cux2 Obp3 Trim36 Ube3d Fmr1 Brwd3 Cdc50b Abtb3 Casp8ap2 Papss2 Ephb6 Akr1c3l1 Dimt1 Cbfb Foxn2 Ifnar1 Cacna1f
LOC102546784 Ppp2r1b Egr1 Nutf2 Trim24 LOC102551251 Ugt2b1 Rdx Cxcr4 Ccnd1 Tnfaip2 Sall1 Rapgef4 Abcb1a Rbm39 Zdhhc23 Hs2st1 Stac3 Ift81 Wnk1 Esm1 Lratd2 Slbp Cpsf6 Eif1a
Mup4l1 Dhfr Slc22a8 Trpm7 Erbb2 Dab1 Sp6 Utp18 Ca3 Zbtb38 Chd7 Adh7 Bbs2 Etfbkmt Atp11c L3hypdh Nsmce3 LOC102546992 Taf1 Chmp4c Spink1 Bcl6b Adh4 Nox4 Tp53bp2
Xk Gck St6galnac4 Sh3yl1 Cpne8 Gucy1b1 Prlr
